# CPC018 A549 6H-medrysone-10.0

Organism: Homo sapiens
Source: Enrichr library LINCS L1000 Chem Pert
Set type: genes differentially expressed after treatment with a drug or compound
Resource: https://clue.io/

Up-regulated or higher (61):
- AFF1 (ALF transcription elongation factor 1)
- NOX1 (NADPH oxidase 1)
- CAV1 (caveolin 1)
- ADRA1A (adrenoceptor alpha 1A)
- IGFBP2 (insulin like growth factor binding protein 2)
- ITGB3 (integrin subunit beta 3)
- AURKA (aurora kinase A)
- PRCP (prolylcarboxypeptidase)
- REEP4 (receptor accessory protein 4)
- RARB (retinoic acid receptor beta)
- CCDC144A (coiled-coil domain containing 144A)
- NPHP4 (nephrocystin 4)
- APOE (apolipoprotein E)
- WSB2 (WD repeat and SOCS box containing 2)
- NOP14-AS1 (NOP14 antisense RNA 1)
- PMP22 (peripheral myelin protein 22)
- NPBWR2 (neuropeptides B and W receptor 2)
- LGI1 (leucine rich glioma inactivated 1)
- PNLIPRP2 (pancreatic lipase related protein 2 (gene/pseudogene))
- C11orf71 (chromosome 11 open reading frame 71)
- CATSPERG (catsper channel auxiliary subunit gamma)
- PLS1 (plastin 1)
- VAV3 (vav guanine nucleotide exchange factor 3)
- NR2F6 (nuclear receptor subfamily 2 group F member 6)
- EPS8 (EGFR pathway substrate 8, signaling adaptor)
- PMPCA (peptidase, mitochondrial processing subunit alpha)
- COPZ1 (coat protein complex I subunit zeta 1)
- CYP51A1 (cytochrome P450 family 51 subfamily A member 1)
- ARFIP1 (ARF interacting protein 1)
- KCNQ2 (potassium voltage-gated channel subfamily Q member 2)
- LAP3 (leucine aminopeptidase 3)
- DAPK1 (death associated protein kinase 1)
- ABCD3 (ATP binding cassette subfamily D member 3)
- SOX11 (SRY-box transcription factor 11)
- EHD2 (EH domain containing 2)
- WNT7A (Wnt family member 7A)
- EPS15 (epidermal growth factor receptor pathway substrate 15)
- ADAP1 (ArfGAP with dual PH domains 1)
- CCDC59 (coiled-coil domain containing 59)
- SMYD3 (SET and MYND domain containing 3)
- SLC5A6 (solute carrier family 5 member 6)
- ADRA2B (adrenoceptor alpha 2B)
- IGFBP1 (insulin like growth factor binding protein 1)
- GM2A (ganglioside GM2 activator)
- IL16 (interleukin 16)
- TIPARP (TCDD inducible poly(ADP-ribose) polymerase)
- PKLR (pyruvate kinase L/R)
- PPIL2 (peptidylprolyl isomerase like 2)
- ANP32A (acidic nuclear phosphoprotein 32 family member A)
- ADH5 (alcohol dehydrogenase 5 (class III), chi polypeptide)
- ABHD2 (abhydrolase domain containing 2, acylglycerol lipase)
- ADRB3 (adrenoceptor beta 3)
- OAT (ornithine aminotransferase)
- ATP6V0A1 (ATPase H+ transporting V0 subunit a1)
- CENPS (centromere protein S)
- ALDOB (aldolase, fructose-bisphosphate B)
- ITGB4 (integrin subunit beta 4)
- KCNA10 (potassium voltage-gated channel subfamily A member 10)
- TRIM13 (tripartite motif containing 13)
- ARID5B (AT-rich interaction domain 5B)
- ST3GAL6 (ST3 beta-galactoside alpha-2,3-sialyltransferase 6)

Down-regulated or lower (47):
ADGRB3, AKT1, AQP1, ARHGAP35, ARRB2, ATN1, ATP2B2, ATP6V1C1, BMP6, CARMIL1, CCDC15, CDKN2D, CENPC, EML3, FDFT1, FKBP4, FPGS, GABRP, GPRASP3, HLA-DRA, HNRNPM, LYRM1, NALF2, PAIP1, PLP1,
PLSCR2, PLSCR4, PLXDC1, POP5, PTPRK, PYY, RAB11FIP2, RAC2, RIMS2, RNASEH2A, SH3BP5, SKIC2, SLC22A1, SLC29A1, SLC30A10, SPPL2B, SRGN, SRPK3, ST6GAL1, SYK, XBP1, ZNF223
